# CPC020 A549 6H-hydrocortisone-10.0

Organism: Homo sapiens
Source: Enrichr library LINCS L1000 Chem Pert
Set type: genes differentially expressed after treatment with a drug or compound
Resource: https://clue.io/

Up-regulated or higher (78):
- ABCD3 (ATP binding cassette subfamily D member 3)
- ADAP1 (ArfGAP with dual PH domains 1)
- ADH5 (alcohol dehydrogenase 5 (class III), chi polypeptide)
- ADRA2A (adrenoceptor alpha 2A)
- ADRB3 (adrenoceptor beta 3)
- ALDH3A1 (aldehyde dehydrogenase 3 family member A1)
- APMAP (adipocyte plasma membrane associated protein)
- ARFIP1 (ARF interacting protein 1)
- ARID5B (AT-rich interaction domain 5B)
- ASB4 (ankyrin repeat and SOCS box containing 4)
- ASGR2 (asialoglycoprotein receptor 2)
- ATG13 (autophagy related 13)
- BRCA2 (BRCA2 DNA repair associated)
- BTBD2 (BTB domain containing 2)
- C11orf71 (chromosome 11 open reading frame 71)
- CCDC59 (coiled-coil domain containing 59)
- CCHCR1 (coiled-coil alpha-helical rod protein 1)
- CCT8 (chaperonin containing TCP1 subunit 8)
- CDC14B (cell division cycle 14B)
- CDK19 (cyclin dependent kinase 19)
- CFLAR (CASP8 and FADD like apoptosis regulator)
- COL4A3 (collagen type IV alpha 3 chain)
- CSF2RA (colony stimulating factor 2 receptor subunit alpha)
- CTSE (cathepsin E)
- DDX19A (DEAD-box helicase 19A)
- DICER1 (dicer 1, ribonuclease III)
- DOCK6 (dedicator of cytokinesis 6)
- DRD3 (dopamine receptor D3)
- ELAVL4 (ELAV like RNA binding protein 4)
- ENPP1 (ectonucleotide pyrophosphatase/phosphodiesterase 1)
- EXO5 (exonuclease 5)
- EXT1 (exostosin glycosyltransferase 1)
- FBLN2 (fibulin 2)
- FLT1 (fms related receptor tyrosine kinase 1)
- GAP43 (growth associated protein 43)
- GATA2 (GATA binding protein 2)
- GBE1 (1,4-alpha-glucan branching enzyme 1)
- GNG5 (G protein subunit gamma 5)
- HLA-DRA (major histocompatibility complex, class II, DR alpha)
- HNF4A (hepatocyte nuclear factor 4 alpha)
- IFRD2 (interferon related developmental regulator 2)
- ITIH3 (inter-alpha-trypsin inhibitor heavy chain 3)
- KAZN (kazrin, periplakin interacting protein)
- KDM4C (lysine demethylase 4C)
- KIF1B (kinesin family member 1B)
- LAP3 (leucine aminopeptidase 3)
- LGI1 (leucine rich glioma inactivated 1)
- LIMK2 (LIM domain kinase 2)
- LINC00115 (long independently transcribed non-coding RNA 115)
- MACF1 (microtubule actin crosslinking factor 1)
- MAGI1 (membrane associated guanylate kinase, WW and PDZ domain containing 1)
- MYOZ1 (myozenin 1)
- NOS2 (nitric oxide synthase 2)
- NOTCH2 (notch receptor 2)
- NPAS2 (neuronal PAS domain protein 2)
- NPHP4 (nephrocystin 4)
- NR4A3 (nuclear receptor subfamily 4 group A member 3)
- NTRK2 (neurotrophic receptor tyrosine kinase 2)
- NUDT7 (nudix hydrolase 7)
- OR10J1 (olfactory receptor family 10 subfamily J member 1)
- PMVK (phosphomevalonate kinase)
- PRCP (prolylcarboxypeptidase)
- PREPL (prolyl endopeptidase like)
- PTPRF (protein tyrosine phosphatase receptor type F)
- PTPRJ (protein tyrosine phosphatase receptor type J)
- RAB5A (RAB5A, member RAS oncogene family)
- RAP2A (RAP2A, member of RAS oncogene family)
- RBKS (ribokinase)
- RPAIN (RPA interacting protein)
- RTF2 (replication termination factor 2)
- TMEM230 (transmembrane protein 230)
- TRIM13 (tripartite motif containing 13)
- USP6NL (USP6 N-terminal like)
- ZNF451 (zinc finger protein 451)
- ZNF821 (zinc finger protein 821)
- ZNF83 (zinc finger protein 83)
- ZNF862 (zinc finger protein 862)
- ZNF91 (zinc finger protein 91)

Down-regulated or lower (69):
- ARID4B (AT-rich interaction domain 4B)
- NUBP2 (NUBP iron-sulfur cluster assembly factor 2, cytosolic)
- CD84 (CD84 molecule)
- ABCA5 (ATP binding cassette subfamily A member 5)
- BTN2A2 (butyrophilin subfamily 2 member A2)
- KIF18B (kinesin family member 18B)
- FRMPD4 (FERM and PDZ domain containing 4)
- CLDN7 (claudin 7)
- GAPDH (glyceraldehyde-3-phosphate dehydrogenase)
- HESX1 (HESX homeobox 1)
- CRB1 (crumbs cell polarity complex component 1)
- IGFBP1 (insulin like growth factor binding protein 1)
- CCND3 (cyclin D3)
- FEZ2 (fasciculation and elongation protein zeta 2)
- XBP1 (X-box binding protein 1)
- SYK (spleen associated tyrosine kinase)
- BIN3-IT1 (BIN3 intronic transcript 1)
- DAP (death associated protein)
- ADCK2 (aarF domain containing kinase 2)
- AKR1C1 (aldo-keto reductase family 1 member C1)
- CARMIL1 (capping protein regulator and myosin 1 linker 1)
- CCNF (cyclin F)
- FDFT1 (farnesyl-diphosphate farnesyltransferase 1)
- CPNE6 (copine 6)
- ABHD6 (abhydrolase domain containing 6, acylglycerol lipase)
- LAMB4 (laminin subunit beta 4)
- ATP6V0C (ATPase H+ transporting V0 subunit c)
- NR3C1 (nuclear receptor subfamily 3 group C member 1)
- GOLGA2 (golgin A2)
- BLOC1S1 (biogenesis of lysosomal organelles complex 1 subunit 1)
- CD7 (CD7 molecule)
- S100A13 (S100 calcium binding protein A13)
- BNIP3 (BCL2 interacting protein 3)
- ARL4C (ARF like GTPase 4C)
- PRKAR1A (protein kinase cAMP-dependent type I regulatory subunit alpha)
- GYS1 (glycogen synthase 1)
- RAC2 (Rac family small GTPase 2)
- DOCK6 (dedicator of cytokinesis 6)
- HAVCR1 (hepatitis A virus cellular receptor 1)
- ABCA6 (ATP binding cassette subfamily A member 6)
- BICD2 (BICD cargo adaptor 2)
- NR3C2 (nuclear receptor subfamily 3 group C member 2)
- NPR2 (natriuretic peptide receptor 2)
- ATP5PO (ATP synthase peripheral stalk subunit OSCP)
- SPEN (spen family transcriptional repressor)
- DTNA (dystrobrevin alpha)
- AKR1B1 (aldo-keto reductase family 1 member B)
- EHD1 (EH domain containing 1)
- C6orf62 (chromosome 6 open reading frame 62)
- CASP10 (caspase 10)
- ESR1 (estrogen receptor 1)
- FAM149A (family with sequence similarity 149 member A)
- BLMH (bleomycin hydrolase)
- ARTN (artemin)
- AGRN (agrin)
- PCMT1 (protein-L-isoaspartate (D-aspartate) O-methyltransferase)
- AQP1 (aquaporin 1 (Colton blood group))
- LHCGR (luteinizing hormone/choriogonadotropin receptor)
- BBIP1 (BBSome interacting protein 1)
- APOA1 (apolipoprotein A1)
- AP3S2 (adaptor related protein complex 3 subunit sigma 2)
- SRCAP (Snf2 related CREBBP activator protein)
- JPT2 (Jupiter microtubule associated homolog 2)
- IGF1R (insulin like growth factor 1 receptor)
- PPP2R5D (protein phosphatase 2 regulatory subunit B'delta)
- ARHGAP35 (Rho GTPase activating protein 35)
- ZKSCAN4 (zinc finger with KRAB and SCAN domains 4)
- LDHC (lactate dehydrogenase C)
- BCL2L10 (BCL2 like 10)
